Organism: Homo sapiens
Source: Enrichr library HDSigDB Human 2021
Set type: gene signatures collected for Huntington's disease research
Resource: https://www.hdinhd.org/

Genes (25):
NBN, BRCA1, BRCA2, DNA2, BLM, RPA3, BRIP1, RAD50, RPA2, EXO1, RAD51, POLN, RPA1, TOPBP1, RAD18, RAD54L, MRE11, RAD52, XRCC3, UBE2B, FANCD2, WRN, RBBP8, PALB2, RECQL5

Gene list: Interstrand Crosslinking: Homologous Recombination CHDI110
